Set: NR5A1
Species: Homo sapiens
Database: Harmonizome dataset CM4AI KOLF21J CRISPRi Gene Perturbation Atlas
Description: nuclear receptor subfamily 5, group A, member 1. The protein encoded by this gene is a transcriptional activator involved in sex determination. The encoded protein binds DNA as a monomer. Defects in this gene are a cause of XY sex reversal with or without adrenal failure as well as adrenocortical insufficiency without ovarian defect. [provided by RefSeq, Jul 2008] (NCBI Entrez Gene Database, 2516)
Set type: gene perturbation
Association: gene-gene perturbation associations by differential expression of gene A following perturbation of gene B
Measurement: gene expression by RNA-seq

Increased expression (234):
ADRB2, IL17F, LRG1, CD8A, KISS1, SAMD11, SHISA8, CCL5, ZIC4, ANXA13, TPSB2, ZNF436, ROBO4, GDPD4, RNF39, CASQ1, LAMB4, NCCRP1, GNRHR, C2orf78, H2BC3, TECTB, P2RX1, UBA7, SERPINA10,
SLC39A12, SGPP2, PERM1, MPO, DUXB, ADTRP, PRICKLE4, OR10A6, CLEC19A, PEAR1, HORMAD1, JCHAIN, GLUD2, SCGB3A1, PDYN, CDKN2B, OR1D2, PAEP, KHDC3L, TDRD6, F7, NRROS, GFI1, C12orf71, TRIM77,
GIMAP8, DIRAS2, PNOC, TREML2, SIGLEC1, PTH2, KCNJ9, DAPP1, COPZ2, LOC124901872, SLC7A13, GBP4, ZAR1, GPR33, MYH4, C20orf202, CMKLR1, ZNF705D, FAM228A, H3-5, CCN5, AJM1, FAM90A24, SPMAP1, ACKR5,
ZC3H11C, LITAFD, PPIAL4H, CFAP97D2, H3C3, MPIG6B, MLANA, LTB, FGFBP1, IZUMO4, SLC22A11, OVGP1, PDILT, MS4A6E, HLX, RHOXF2B, COL20A1, ZACN, DMP1, TUBA3E, DSG1, FMR1NB, PGA5, C9, MYOC,
MIA, MYH13, DMBX1, OLAH, CD48, VWA5B2, KLHL41, MORC1, CATIP, CMTM2, ZMYND15, ZMYND10, TTC16, FIGLA, DMTN, UTS2B, DNAJC22, CSF3R, ZFP92, ALOX15B, FUT6, ZC3H12D, BCL2A1, THBD, TAS2R50,
S100Z, ALDH3B1, NUPR1, ARR3, TNR, CLEC18C, KCNN4, NXNL1, TEKT5, C18orf63, C11orf97, TEX19, SHOX2, A3GALT2, SCNN1D, PATE1, OPN1LW, ABRA, EFCC1, CHRDL2, CASQ2, AOC1, GJB6, MYH7B, WNT2,
MZB1, TLDC2, TDO2, SLC22A9, SPACA7, ANGPTL5, APOL3, B4GALNT1, DLX2, KCNJ15, DMRTC1, CYP3A43, KRTAP8-1, GRAPL, FBXL19, TMEM150B, CENPB, MOSMO, HMSD, HCK, LDHC, GRK7, CTXN2, MFAP4, ARID3B,
MSC, UMAD1, FFAR4, PCDHA11, UNC93A, HTR1E, RTN4RL1, NUP58, ACTC1, ARK2C, UBE2F, SLC27A4, CFDP1, RNF19A, CACNA1F, HEG1, DCTPP1, PFKFB2, RAB33B, TRIM23, NAA16, ATG12, NXPH3, ERN2, RRP9,
CCN3, EFCAB9, BTLA, CAMK1G, GPS2, KCTD11, ANKRD10, PNPLA7, NOTCH2NLB, TAF9B, CDK1, FGF9, PHF1, MPRIP, KRIT1, ETV5, EFCAB6, FMN1, ABCB9, NUFIP2, PCDHA2, DNAL1, AGTR1, CEBPZ, PCDH7,
LRRC2, SYAP1, FAM168A, GATAD1, DUSP23, AGAP5, CCBE1, FGD3, PPP1R17

Decreased expression (95):
ARG1, DRC3, C17orf114, ADH6, PCDHA7, RAB36, NFAM1, POSTN, RNF112, KPNA7, IER5L, SP6, SYTL3, MEIG1, ATP6V0D2, SV2B, AWAT1, NRIP2, PCDH20, UBXN10, VXN, RTL5, KCNV1, GNGT2, TMPRSS6,
SLCO1C1, SFXN3, SDR16C5, P2RX2, CEND1, IL17D, HYPK, TEX11, AMIGO1, SLC9B1, CEP104, ZNF713, MAP2K3, CCDC63, ABCB1, UPF3B, PIGL, LHFPL3, SLC9A1, SDCCAG8, DPYSL3, PTPMT1, FAM120B, CAMSAP3, NTHL1,
CASP2, EVC, SNTA1, GABARAP, TMEM131, ARSI, IL4I1, SMARCAL1, IGFLR1, TNFRSF11B, TMEM229A, ADAMTS18, PCDHB10, CNTFR, RPS21-DT, C1orf202, TMX2, LRRC7, CRISPLD1, ITFG2, KCNH4, GPR143, PIKFYVE, UAP1, CISD3,
DTL, RELB, PSMG1, ESD, EBAG9, MIS12, SH3RF3, EHD2, POLL, SUPT4H1, CYP7B1, PTGES, DIXDC1, ME2, RANBP2, ST8SIA3, AMOTL2, GALE, GADD45GIP1, ZNF766
